# CPC014 A549 24H-p0030-10.0

Organism: Homo sapiens
Source: Enrichr library LINCS L1000 Chem Pert
Set type: genes differentially expressed after treatment with a drug or compound
Resource: https://clue.io/

Up-regulated or higher (75):
ABCE1, ACSL5, AKIRIN2-AS1, AMOT, ANGEL2, ANKRD12, AP3S2, APOA1, APOE, ASPN, ATOSB, ATP2A2, ATP6V0E1, BEX4, BLNK, BLOC1S1, BTF3P11, CASP10, CD4, CD40, CD81, CDC14A, CHERP, CRYZ, CTBP2,
CUL5, CYP2A7P1, DDN, DGCR6L, DNM1L, DTL, EDEM1, EHD2, EML3, ETV2, FBXO24, FERMT2, FMR1, GLI2, GM2A, GMFB, GNA15, H2AZ2, HACD3, HESX1, HMBS, HSPA1L, IFNGR1, IFNW1, IGHA1,
KIF15, KIF17, LOC220594, MAPRE3, MELK, MOG, MSX1, NIPSNAP1, NOSIP, NRG1, P2RY13, PDPK1, PIGF, PKP3, PPP1R14D, RASGRP2, SCYL3, SHB, SHTN1, SPACA9, SYNE2, TP53BP1, UBE3B, ZSCAN32, ZXDB

Down-regulated or lower (100):
- PTPN13 (protein tyrosine phosphatase non-receptor type 13)
- ADAR (adenosine deaminase RNA specific)
- BHLHE40 (basic helix-loop-helix family member e40)
- FAM153A (family with sequence similarity 153 member A)
- AMACR (alpha-methylacyl-CoA racemase)
- CEP57 (centrosomal protein 57)
- HDAC6 (histone deacetylase 6)
- PSMG1 (proteasome assembly chaperone 1)
- STAT5B (signal transducer and activator of transcription 5B)
- ARHGAP25 (Rho GTPase activating protein 25)
- CA4 (carbonic anhydrase 4)
- AURKA (aurora kinase A)
- CFLAR (CASP8 and FADD like apoptosis regulator)
- ATRX (ATRX chromatin remodeler)
- XK (X-linked Kx blood group antigen, Kell and VPS13A binding protein)
- CADM4 (cell adhesion molecule 4)
- KXD1 (KxDL motif containing 1)
- KAZALD1 (Kazal type serine peptidase inhibitor domain 1)
- CHN2 (chimerin 2)
- AAK1 (AP2 associated kinase 1)
- SLC26A1 (solute carrier family 26 member 1)
- EHMT1 (euchromatic histone lysine methyltransferase 1)
- DNASE1L1 (deoxyribonuclease 1 like 1)
- ATP5MJ (ATP synthase membrane subunit j)
- CROCCP3 (CROCC pseudogene 3)
- NMI (N-myc and STAT interactor)
- NRIP3 (nuclear receptor interacting protein 3)
- CPNE6 (copine 6)
- C10orf95 (chromosome 10 open reading frame 95)
- ESS2 (ess-2 spliceosome associated protein)
- LAGE3 (L antigen family member 3)
- CIAO3 (cytosolic iron-sulfur assembly component 3)
- CD86 (CD86 molecule)
- DENR (density regulated re-initiation and release factor)
- SH3BP5 (SH3 domain binding protein 5)
- CETN3 (centrin 3)
- AQP1 (aquaporin 1 (Colton blood group))
- DICER1 (dicer 1, ribonuclease III)
- OPRM1 (opioid receptor mu 1)
- FIRRM (FIGNL1 interacting regulator of recombination and mitosis)
- NALF2 (NALCN channel auxiliary factor 2)
- EXOC2 (exocyst complex component 2)
- ARHGAP35 (Rho GTPase activating protein 35)
- CARMIL1 (capping protein regulator and myosin 1 linker 1)
- RFC2 (replication factor C subunit 2)
- XBP1 (X-box binding protein 1)
- NPR2 (natriuretic peptide receptor 2)
- BTC (betacellulin)
- ZFAND5 (zinc finger AN1-type containing 5)
- HFE (homeostatic iron regulator)
- OPLAH (5-oxoprolinase, ATP-hydrolysing)
- ALDH1B1 (aldehyde dehydrogenase 1 family member B1)
- ATP6V1D (ATPase H+ transporting V1 subunit D)
- TOR1A (torsin family 1 member A)
- ATF4 (activating transcription factor 4)
- GUCY1A2 (guanylate cyclase 1 soluble subunit alpha 2)
- FAM149B1 (family with sequence similarity 149 member B1)
- ADCY2 (adenylate cyclase 2)
- FAIM (Fas apoptotic inhibitory molecule)
- PPID (peptidylprolyl isomerase D)
- DR1 (down-regulator of transcription 1)
- SKP1 (S-phase kinase associated protein 1)
- EIF4EBP1 (eukaryotic translation initiation factor 4E binding protein 1)
- ALX3 (ALX homeobox 3)
- AVL9 (AVL9 cell migration associated)
- CLDN7 (claudin 7)
- PRKAR1B (protein kinase cAMP-dependent type I regulatory subunit beta)
- ELP5 (elongator acetyltransferase complex subunit 5)
- ATG12 (autophagy related 12)
- ARFIP1 (ARF interacting protein 1)
- PARP2 (poly(ADP-ribose) polymerase 2)
- EPS8L2 (EPS8 signaling adaptor L2)
- RAB27A (RAB27A, member RAS oncogene family)
- GABPB1 (GA binding protein transcription factor subunit beta 1)
- CDC25B (cell division cycle 25B)
- TMT1A (thiol methyltransferase 1A)
- CDC14B (cell division cycle 14B)
- KCNJ5 (potassium inwardly rectifying channel subfamily J member 5)
- GTF2E2 (general transcription factor IIE subunit 2)
- LHX2 (LIM homeobox 2)
- PPIC (peptidylprolyl isomerase C)
- PGRMC1 (progesterone receptor membrane component 1)
- RC3H2 (ring finger and CCCH-type domains 2)
- DAXX (death domain associated protein)
- IL4R (interleukin 4 receptor)
- CD7 (CD7 molecule)
- AP1S1 (adaptor related protein complex 1 subunit sigma 1)
- AP1M2 (adaptor related protein complex 1 subunit mu 2)
- CDV3 (CDV3 homolog)
- LAMB4 (laminin subunit beta 4)
- ACSBG1 (acyl-CoA synthetase bubblegum family member 1)
- AMDHD2 (amidohydrolase domain containing 2)
- GFRA3 (GDNF family receptor alpha 3)
- RAB11FIP2 (RAB11 family interacting protein 2)
- HCG4 (HLA complex group 4)
- PGM1 (phosphoglucomutase 1)
- ASXL2 (ASXL transcriptional regulator 2)
- ASB4 (ankyrin repeat and SOCS box containing 4)
- CCL19 (C-C motif chemokine ligand 19)
- NFE2L2 (NFE2 like bZIP transcription factor 2)
